APECED - Autoimmune polyendocrinopathy-candidiasis-ectodermal dystrophy C0085859 mouse GSE85 sample 6
Mus musculus, Enrichr library Disease Perturbations from GEO

Study: GSE85
Set type: genes differentially expressed in disease samples or models against controls
Resource: http://www.ncbi.nlm.nih.gov/geo/

Up-regulated or higher (266):
Ctss, Rpl37, Rpl3, Sar1b, Synj2, Clcn3, Cdca7l, Lamp1, Cul3, Prkca, Rps5, Lcp1, Basp1, Retreg1, Mrpl13, S100a6, Atp6v1c1, Traf6, Serpinb9, Ly9, Rps23, Cyp26a1, Rps10, Nfkbia, Fam107b,
Pla2g12a, Krt18, Maoa, Creld2, Cyba, Cd52, Rplp0, Parm1, Stat5a, Med10, AI506816, Ptgs2, Rps19, Cd74, Ubd, Fcgbp, Gm15772, Pfn2, Sh3bgrl, Arf4, H2-DMb1, Rtn4, Csn2, Slco5a1, H2-Aa,
Hagh, Cox17, Lima1, Zwint, Vdac3, STXBP3A, Lamp2, Pcna, Ak2, Rack1, Prdx3, Krt8, Cnn3, Prnp, Gadd45a, Arg2, Atp6v0e, Rps11, S100a13, Gdap2, Me1, 2610042L04Rik, Ap1ar, Zp2, Aire,
Stx7, Mccc1, Rpl21, Pla2g4a, Arhgap1, Tkt, Eef1a1, Nampt, Has2, Kpna3, Hspa8, Rpl5, Rps3a1, Rbms1, Rere, Ccl25, Ptk2b, Use1, Ptpn1, Pim1, Ggta1, Atg12, Timp3, Pitpnc1, Sgpl1,
Hebp1, Inpp5b, Grin2c, H2-Oa, Gtf2a1, Gcnt1, Ggh, Tspo, Sncg, Ank, Rnf11, Hdc, Adipor2, Cox7a2l, Prpf38b, Pgk1, Casp4, Vps26a, Actn1, Serinc3, Rad50, Lrba, Snapin, Mt1, Clic4,
Vopp1, Hspa5, Ptpn13, Rragc, Hsp90b1, S100a4, Smad1, Smarca2, Plekha5, Iglc2, Resp18, Eef2, Nabp1, Ddx17, Msn, Dusp16, Mcfd2, Adam19, Mt2, Cmbl, Ssrp1, Rpl7a, Birc3, Jarid2, Rps24,
Aebp2, Cog6, Dcn, Dph5, Tmpo, Rps26, Ero1b, Grem2, Col14a1, Msc, AU020206, H3f3b, P2rx4, Txn1, Rpl34, Srgn, Ifi35, Pdcd4, Eps15, Tax1bp1, Rpl10, Snx10, Klf6, Psmb10, S100a3,
Bnip3l, Irf8, Il1rn, Npc2, Mfhas1, Ift25, Rpl10a, Srsf5, Pnp, Suclg1, Rps7, Cryl1, Cul1, Sephs2, Ctsz, Gtf2i, Ccnb1ip1, Ing1, F11r, H2-K2, Cds2, Il11ra3, Il12a, Tpi1, Tpt1,
Igkj1, Ankrd33b, Ifi211, Rac2, Hal, Lims1, Ctsh, Rps27a, Pgm2, Sypl1, Smpdl3a, Irf1, Snx1, Psmc2, H2-Ab1, H2-Eb1, MARC2, Rpl13, Serp1, Stat3, Ccr6, Tmsb4x, Ftl1-ps2, Casp1, Alas1,
Selenof, Ociad1, Tent5c, Rpl23a, Rpl8, Nfkb1, Rad21, Antxr2, Atp5if1, Cxcl10, Ctla4, Sec61b, Nup85, Pkia, Grk5, Aplp2, Yipf4, Nsmce3, Rpl7, Ccdc50, Sat1, Akr1c13, Rpl6, Marchf5, Tmem123,
Usp15, Arf1, Cyb5r4, Sbf2, Spg21, Hadhb, Tnfrsf11b, Tnfaip8, Jak1, Nsmce1, Zfand6, Tmem176b, Marcks, Gga2, Clip4, Dio1

Down-regulated or lower (334):
A4galt, Acaa1a, Ahnak, AIM1, Akirin2, Akr1a1, Alox12e, Alox15, Amelx, Amfr, Ang3, Anxa1, Anxa2, Anxa5, Apoa1, App, Arhgdib, Arl6ip1, Arpc2, Atf3, Atp1b3, Atp2a3, Atp5c1-ps, Atp5f1a, Atp5mj,
Atp5mk, Atp5pf, Atp6v0c, Atp6v1b2, Btg2, Calm2, Calm4, Calml4, Camk2b, Camp, Cbfb, Cbx6, Ccl2, Ccl22, Ccl5, Ccl9, Cd14, Cd164, Cd24a, Cdkn1a, Cdkn1c, Cdo1, Ces2g, Chd4, Chi3l1,
Cited2, Ckmt1, Cks2, Clca1, Clu, Cmtm8, Cox6a1, Cox6c, Cox7c, Cpne3, Crct1, Crip1, Csn1s1, Csnk1a1, Ctbp1, Gip, Ctps1, Ctrb1, Ctsl, Cxcl1, Cxcl2, Cxcl5, Cxcl9, Cxxc1, Cyb561,
Cyb5a, Cyc1, Cyfip1, Cyp2a5, Cyp2b19, Cyp4v3, Ddb1, Ddit4, Defa-rs2, Defa20, Defa35, Dnaaf10, Dnaja1, Dsp, Dstn, Dusp1, Dynll1, Ear1, Efnb2, Egfbp2, Egln2, Eif4a2, Epcam, Ewsr1, Fabp2,
Fabp5, Fabp9, Fam3d, Fam98a, Fkbp4, Fn1, Fos, Fosb, Fth1, Fxyd3, Gatm, Gbp3, Gja1, Gjb2, Gk, Glrx3, GM20341, Gm2889, Gm4354, Gm6570, Gm7367, Gnai2, Gorasp2, Gpd2, Gsk3a,
Gsta2, Gstm1, Gstm3, Gsto1, Gtf2b, H19, H1f2, H2-K1, H2-Q7, H2-T22, H2ac6, H2af-ps2, H3c14, Hbb-y, Hdgf, Hif1a, Hmgn1, Homer2, Hopx, Hp, Hspa1a, Hspa9, Hspe1, Iapp, Id2,
Ier2, Ifih1, Ifitm3, Igf1, Igf2, Igfbp6, Iigp1, Il10rb, Irf9, Irgm2, Itgav, Itm2b, Jtb, Jun, Kcnj9, Kctd12, Klf4, Klk1, Klk1b1, Klk1b16, Klk1b22, Klk1b26, Klk1b9, Krt10, Krt16,
Krt20, Krt7, Krtdap, Lamc2, Laptm4a, Laptm4b, Laptm5, Ldha, Ldhb, Lgals4, Lmo7, LOC67527, Ly6a, Ly6c1, Ly6d, Ly6e, Ly6g, Marcksl1, Mark2, Mdh2, Mfge8, Midn, Mt4, Mthfs, Muc1,
Muc13, Mup4, Mup5, Myl12b, Nav2, Naxe, Ndufa5, Ndufb5, Ndufs6, Nherf1, Nrep, Odc1, Oga, Ogdh, Orm2, Osbpl5, Pcbp1, Pcyox1, Pdha1, Pdzk1ip1, Penk, Perp, Pigk, Pigr, Plac8,
Plet1, Plk3, Plscr1, Pomc, Ppa1, Ppia, Pptc7, Prdx1, Prkar1a, Ptgds, Ptges3, Ptgr1, Ptma, Pttg1ip, Rab5if, Rac1, Rad23b, Ran, Reg3b, Reg3g, Rgs2, Rnasek, Zfp36, Romo1, Rpl41,
Rptn, Rsrp1, S100a10, S100a11, S100a8, S100a9, Saa2, Saa3, Scd1, Scd2, Scgb1a1, Sdhaf1, Selenbp2, Serpina3g, Serpinb6a, Sgk1, Spp1, Sgpp1, Shroom3, Slc12a2, Slc20a1, Slc25a4, Slc44a1, Smad4, Smarcc1, Smarcd2,
Snx3, Socs2, Spats2, Sprr1a, Sprr1b, Sprr2a1, Sprr2b, Sprr2f, Sptbn1, Mucl2, Sptssa, Srsf2, Srsf6, Ssx2ip, Sun2, Tac2, Tacstd2, Tagln2, Tfap2c, Tff3, Tgtp1, Thrap3, Timm23, Tmem119, Tmem165,
Tmem45a, Tmod3, Tnp1, Top1, Tpm1, Trim37, Trp53inp2, Tsc22d1, Tuba1a, Tuba1b, Tuba1c, Tubb6, Twsg1, Txndc16, U2af2, Ubap2, Ubb, Ugdh, Ugt1a10, Uqcrb, Uqcrq, Vamp8, Vmp1, Vnn1, Wfdc18,
Wfdc21, Wls, Xist, Ybx1, Ywhab, Ywhaz, Zfp36l1, Zmiz2
